CYC1
Homo sapiens, CM4AI KOLF21J CRISPRi Gene Perturbation Atlas, Harmonizome

Up-regulated genes (243):
ABCA13, ABCC11, ACOX2, ACR, ACY3, ADAM28, ADGRG3, AMDHD2, ANKK1, ANXA2R, APBB1IP, APOH, ASB12, ASGR2, ATOH8, B3GNT9, B4GALT4, BARX2, BHLHE40, BTBD16, BTLA, C1QTNF9, CABCOCO1, CALHM2, CARHSP1,
CCDC166, CCDC197, CCDC198, CCDC42, CCN3, CCNO, CD160, CD300LG, CD34, CEMP1, CFAP57, CFI, CHRNA6, CHRND, CIMIP2A, CLEC4D, CNST, COL4A4, COLEC10, COMMD1, COPZ2, CRYL1, CSH1, CTC1, CUTA,
CYP1A2, DGKH, DLEU7, DMRTC1, DNAJC5B, DPPA3, DSG3, DUSP18, ECH1, EDN1, EFCAB3, ENO2, EPO, ERICH6, ERN1, F11, FAM228A, FAM50B, FARP1, FBXL13, FGL2, FGR, FNDC11, FOXP3, FRK,
FRMPD1, FTL, GBA3, GCKR, GDNF, GIMAP4, GIT2, GJD2, GMDS, GNAT1, GOLGA8M, GPR61, GPR62, GPR83, GRP, HBZ, HLA-DPA1, HNRNPA1L3, HRCT1, HSD17B6, HTD2, IER3, IL21R, INSM1, INSRR,
ITGAD, ITK, JSRP1, KCNE1, KCNJ9, KCNN4, KLK15, KRCC1, KRT86, LCN12, LCN9, LIFR, LMAN2, LOC124903317, LRG1, LRRN4CL, LRWD1, LSM11, LTB, LY6G6C, MAGEB2, MAGED4, MEIKIN, MIMS2, MLANA,
MS4A6E, MVB12A, MYLK2, N4BP2L1, NCAPH, NCKAP1, NCOR1, NDP, NDST2, NHLRC4, NKAPL, NMNAT2, NOG, NUDT18, OLIG2, OOSP1, OR11G2, OR56B1, OR6B1, OTC, OTP, OVCH1, P2RX6, PAX8, PCDH19,
PDIA2, PDILT, PDYN, PIAS2, PITX2, PIWIL4, PLA1A, PLCH2, PLVAP, PRDX3, PRG4, PRODH2, PRR15L, PRSS33, PTH1R, PTPRG, RAB6C, RANBP17, RAPSN, RCBTB1, RGCC, RGS11, RHCE, RIPPLY3, ROPN1,
RTN3, S100Z, SAT2, SBSN, SCGN, SGCA, SHC2, SIKE1, SLA, SLC12A3, SLC15A2, SLC25A5, SLC47A2, SLC52A1, SLCO1C1, SMIM36, SMIM43, SMIM45, SNRNP35, SNX18, SPATA22, SPDYC, SPMAP2L, SPOCK2, SSMEM1,
STAP1, STARD6, STX11, SYCE1L, SYNGR4, TDP1, TEX13B, TFAP2A, TM4SF19, TMC2, TMCO2, TMEM156, TMEM177, TMEM212, TMEM215, TMPPE, TMSB10, TMX2, TNFRSF14, TNFSF4, TRIM75, TRPA1, TRPC5OS, TTC1, TTC36,
TTLL13, TVP23A, TXLNB, UCHL3, UNC93A, UPK1A, VCX3B, WFDC6, ZAN, ZKSCAN1, ZMYND10, ZNF205, ZNF419, ZNF556, ZNF746, ZNF804A, ZNF831, ZNF853
